BRD-K13390322_AT-7519_A549_24_h_3.33_um
Homo sapiens, Harmonizome dataset LINCS L1000 CMAP Signatures of Differentially Expressed Genes for Small Molecules

Set type: small molecule perturbation
Association: gene-small molecule associations by differential expression of gene following small molecule perturbation
Measurement: gene expression by L1000 assay

Increased expression (155):
FABP4, LIF, DEFB1, IGFBP7, UGT8, DSP, 1060P11.3, F3, FOSB, HEG1, CLDN8, ACTA2, DNPH1, PENK, HLA-B, ECM2, HLA-DQB1, EFEMP1, TXNIP, DYNLT3, FEZ1, OLFM4, ANK3, CCL8, ADAMTS1,
CD59, GUCY1A1, MAGEA3, CPE, NR4A3, GADD45A, CCN3, CCN1, SATB1, WLS, TSPAN8, ACKR1, MAGT1, ANO1, AGT, FBLN1, ADH1B, ISG15, AOC3, HLA-DQA1, IKZF1, MT1X, LGALS3, TIPARP, BHLHE40,
RRAGD, GEM, ATF3, ITM2A, CP, HBEGF, NMU, REG1A, PDGFD, EGR2, RARRES2, C1orf54, TMSB15A, ITGA4, CFD, TMPRSS3, FMO2, SNX10, BACE2, RCAN1, MXRA7, EGR3, MGP, APOBEC3G, EMP1,
WIF1, TAGLN, EGR1, CFB, GPM6A, JAM2, TF, FOS, ABCA8, TIMP3, CDKN1C, MYH11, MPPED2, MEIS2, SERPINA3, GPX3, TMEM47, GFOD1, CRYAB, SYNM, LEPR, ASAH1, OGFOD3, ASPN, NR4A2,
MYLK, BHMT2, RELN, ADGRF5, SERPINA5, VAT1, MUC1, FOLH1, CNN1, ALDH5A1, CSRP2, SLPI, CCL2, KRT17, AMFR, SERPINF1, AQP1, H1-2, PLAT, ALDH1A3, IFITM1, DNAJC6, BHLHE41, CFI, H2BC4,
LEF1, RCAN2, C3, MAGEA12, PLCB1, PERP, TACSTD2, SMARCA4, FRZB, CHI3L1, IFIT1, EPAS1, GSTM3, GHR, APOD, MAFF, PRDX2, RBP1, STC1, LAMP2, GPNMB, ANPEP, MT1E, MAGEA6, SLC39A4,
EFNB2, NIBAN1, CAV2, APOC2, PLPPR1

Decreased expression (48):
ADGRG2 ALDH3A1 ASXL2 ATF5 BASP1 BLMH CA12 CCNA2 CD44 CDC25B CEMIP CENPA CEP15 CTBP2 DDIT4 DNAJA1 DNAJB1 GINS1 HMGCS1 HMOX1 HNRNPH1 HSPA1A HSPA2 HSPA8 HSPH1
LOXL1 LRP4 MED1 MELK MYO10 NUP62 PIP4K2B PLCXD1 POLE2 RAB15 RAB4A RFC3 RGS2 RHOB RPP38 SOX4 TACC2 THAP11 TIMM9 TLE1 TMEM97 XBP1 YWHAE
